# CPC006 PC3 24H-BRD-K53414658-10.0

Organism: Homo sapiens
Source: Enrichr library LINCS L1000 Chem Pert
Set type: genes differentially expressed after treatment with a drug or compound
Resource: https://clue.io/

Up-regulated or higher (15):
APRT, XK, SNCA, CTNNAL1, COPZ2, ASMT, ADH5, ASB4, EFCAB11, CRY2, CDH3, SHC1, DBP, JUN, ASRGL1

Down-regulated or lower (9):
- B4GALT7 (beta-1,4-galactosyltransferase 7)
- BDH2 (3-hydroxybutyrate dehydrogenase 2)
- CD207 (CD207 molecule)
- CD84 (CD84 molecule)
- CDKN2D (cyclin dependent kinase inhibitor 2D)
- COPZ1 (coat protein complex I subunit zeta 1)
- ITGB4 (integrin subunit beta 4)
- SLC37A4 (solute carrier family 37 member 4)
- SLC5A6 (solute carrier family 5 member 6)
